Organism: Rattus norvegicus
Source: Enrichr library DrugMatrix
Set type: genes differentially expressed in rat or human cells and tissues after a compound
Resource: https://ntp.niehs.nih.gov/drugmatrix/

Up-regulated or higher (314):
Abcb11, Abcc2, Abcc3, Acaa1b, Acaa2, Acox1, Acox2, Acsl3, Adra2b, Afg3l2, Auh, Ahcy, Ak3, Akr1a1, Akr1c14, Akr1d1, Akr7a3, Alas1, Anxa5, Aox1, Ap2m1, Apoa1, Apoa2, Arf4, Arl5a,
Arpin, Tat, Atp5f1c, Atp5f1d, Atp5mc1, Atp5mc2, Atp5pb, Atp5po, Atp6v1f, Azgp1, Bkgd, Bnip3l, Bola3, Bpnt1, Bsg, C10h5orf15, C1qbp, Ca5a, Camk2n1, Canx, Cavin3, Ccdc47, Ccs, Cd14, Cd63,
CES5, Cidea, Cisd1, Cks1b, Cldn3, Clu, Copa, Copb2, Cope, Copg1, Cops9, Copz1, Copz2, Cox17, Cox5a, Cpn1, Cpped1, Creg1, Ctsd, Ctsl, Cyb5a, Cyb5b, Cycs, Cyp1a1, Cyp2c6,
Cyp3a18, Cyp3a23-3a1, Ddc, Degs1, Dhdds, Dlat, Dnajc3, Dusp3, Ebpl, Eif2s1, Eif3g, Eif4ebp1, Elovl1, Emc10, Enc1, Entpd4, Epcam, Ephx1, Esd, Etf1, Ethe1, Exosc4, Exosc5, Fads1, Fkbp11,
Fkbp1a, Fos, Ftcd, Fth1, Furin, G3bp2, Gabarap, Gadd45a, Gamt, Gch1, Gclc, Gclm, Gda, Gdf11, Gdi2, Glmp, Glyatl2, Gmppa, Gna15, Grk5, Gsr, Gsta2, Gstm1, Gsta3, Gstp1, Gstt3,
Guk1, Hcfc1r1, Higd2a, Hmgcr, Hmgn1, Hmgn3, Hmox1, Hpn, Hprt1, Hspb8, Idi1, Igfbp2, Inmt, Insig2, Irak1, Isyna1, Katnbl1, Kcna2, Kiaa1191, Lactb2, Lamp1, Lamtor1, Lamtor2, Lhpp, LOC679725,
Lrp11, Lrpprc, Lyplal1, Mal2, Manba, Mat1a, Mbl1, Me1, Mgst1, Micos10, Mif, Minpp1, Mrpl14, Mrpl17, Mrpl53, Mrps12, Mrps18b, Msmo1, Mst1, Mtch2, Myadm, Myh9, Ncln, Ndufa5, Ndufs7,
Nek7, Nherf1, Ninj1, Nit1, Nme2, Nqo1, Oas1k, Odc1, Orm1, P4hb, Pabir1, Paics, Pbld1, Pcbp1, Pcca, Pck1, Pecr, Pef1, Pfdn1, Pgam1, Pgrmc1, Plbd2, Plin3, Pmp22, Pnpla2,
Pold4, Ppp2ca, Ppp4r3a, Prdx1, Prdx2, Prelid1, Prp2, Psat1, Psma1, Psma2, Psma4, Psma5, Psma6, Psmb3, Psmb7, Psmc2, Psmc4, Psmd13, Psmd3, Psmd5, Psme1, Psme2, Ptgr1, Pttg1ip, Pxmp4,
Rab11a, Rab5if, Rack1, Reep6, Retreg1, Rexo2, RGD1561181, RGD1564906, RGD1565157, Rnasek, Rnd2, Rnf139, Rpl10, Rpl10a, Rpl12, Rpl23, Rps10, Rps11, Rps15, Rps19, Rps20, Rps5, Rpsa, Sar1b, Sc5d,
Sccpdh, Sdhd, Sds, Sec11a, Sec22b, Sec23b, Selenbp1, Selenof, Serp1, Serpina10, Slc22a18, Slc25a3, Slc2a2, Slc35e3, Slc38a2, Slc39a4, Slc3a2, Slc48a1, Slco1a1, Smyd5, Snx3, Sod2, Srm, Srsf5, Srxn1,
Ssr2, Ssr3, Stbd1, Strn4, Suclg1, Taldo1, Tfrc, Timm13, Timm23, Tmbim6, Tmed2, Tmed9, Tmem14c, Tmem176a, Tmem205, Tmem97, Tmt1a, Tprg1l, Tpt1, Trappc6a, Tsku, Tuba1b, Tubb4b, Txn1, Ubqln1,
Ugdh, UGT1A6, Ugt2b15, Use1, Usp5, Vdac2, Vdac3, Vmp1, Vps29, Wbp2, Wdr83os, Yipf5, Zwint

Down-regulated or lower (286):
Serpina3n, Cideb, Cdh1, Pyroxd2, Ppp1r3c, C4bpb, Cp, Cyp51, Urod, Ankrd13c, Sult1e1, Reln, Ltbp4, Apoc1, Nrep, Lypla2, H1f0, Son, Pitpnb, Alad, Kmo, Ttn, Uqcrh, Gckr, Fads2,
Tst, Adh1c, Etfb, Sparc, Spp2, Pnp, Oaf, Aldh3a2, Serpina3m, Acsl1, Cmpk1, Klkb1, Inpp5d, Mgat4b, Osgin1, Sts, Kank1, Cpt1a, Pnrc1, Hacl1, Pdia5, Slc10a1, Nsdhl, Clk4, Slc19a2,
Cdo1, Depp1, Pgap6, Tmed7, Diaph1, Acadl, Abcc6, Cela1, Xpo7, Tacr1, Pts, Glod5, Fetub, Htra1, Adtrp, Eef2, Txnip, Pc, Acly, Pkdcc, Amacr, Rdh7, Kctd6, Jchain, C1qc,
Plg, Scp2, Notch2, Hao2, Tcp1, Rpl32, Papss2, Fabp7, Sdc2, Rcl1, Serpina3c, Aadac, Uqcrc2, Lrp1, Acp5, Gc, Upb1, Asgr2, Vtn, Hrg, Ldhal1, Nr1h4, HSD3B, Aadat, Clpx,
Cyp2a2, Khk, C13h1orf115, Dnajc15, Abhd2, Serping1, Otc, Atp5f1a, Srd5a1, G6pc1, Eif5, Pxmp2, Vegfa, Adora3, Hal, Pon1, Herpud1, Sert1, Dio1, Chka, Eef1b2, LOC120101643, C1qb, Nfe2l2, Mpc1,
Plpp3, Hsd17b6, Cyp2e1, Alb, Wfdc2, Rps17, Acadm, Mtarc1, Atp5mc3, Apoe, Mgat1, St3gal6, Cth, Stmn1, Ctsc, Stac3, Nptxr, Rarres2, Dcxr, Kdelr1, Popdc2, Cnppd1, Hadh, Cfap20, Pemt,
Retsat, Aifm1, Igfbp3, Cpb2, Ca3, Fcna, Cyp2c11, Flna, Baat, Itih3, Rps3a, Atp2b1, Ccdc80, RT1-Da, Macrod1, Sf3b2, Cyp1a2, G0s2, Zfp354a, Selenop, Tlnrd1, Cd302, Rpl6, Cyp4f6, Dlc1,
Dgat2, Gjb1, C3, Inhbe, Rida, Ndufb5, Cyp2c22, Nit2, Hspa5, Ces1c, Lcat, Glul, Amfr, Nfib, C9, Itih4, Clec4f, Atp1b1, Ccl6, Enpp2, Fahd2a, F10, Ang, Slc39a8, Prodh2,
Atf3, Cxcl12, Dpys, Sub1, Gck, Gnmt, Pah, Tmem150a, Apcs, Ehhadh, LOC685548, Ldha, Aif1, Zfp36l1, Fabp1, Apoa5, Avpr1a, Cpq, Acta2, Serpina11, Acat1, Slco2b1, Abhd8, Tyrobp, Swi5,
Phlda3, Dnase1l3, Fcgrt, Hacd2, Ugp2, Pmvk, Anpep, Map2k5, Csrp1, Cd74, Serpind1, Pgrmc2, Adhfe1, Nlgn2, Tmem256, SULT1C1, Prkd3, Hnrnpm, Slc22a7, Enpep, Sult1a1, Gmfg, Arhgef19, Sigmar1, Kynu,
Bri3, Scarb1, Comt, Ppa1, Rbis, Asic3, Mgmt, Tsc22d1, Prdx4, Ibsp, Gbe1, C1qa, Fgb, Cyp2f4, Mtarc2, Cdc50a, As3mt, Carhsp1, Msrb1, Hp, Lipc, Cxxc5, Isca2, Mpnd, Mgat3,
Zfand6, Prodh1, Hsd17b10, Fmo1, Rps8, Rnase4, Id2, Fasn, Sod1, Egfr, Crot

Gene set: Anastrozole-400 mg/kg in CMC-Rat-Liver-5d
